Organism: Homo sapiens
Source: Harmonizome dataset Carcinogenome Chemical Perturbation Carcinogenicity Signatures
Set type: small molecule perturbation
Association: gene-small molecule perturbation associations by differential expression of gene following small molecule perturbation
Measurement: gene expression by L1000 assay

Increased expression (71):
WIF1 PPARG PTGS2 HBB ADRB2 PPP1R13B HBA1 ECD USP7 IGF2BP2 SQOR CTNNAL1 CA3 GPATCH8 ZNF451 FCER1A CDH11 HAT1 COMP SMIM41 DENND2D EIF3H WNT5A RPL10A DCAF4
PALMD BRD7 LRRC1 DSCC1 RBBP5 SLN FZD10 PLA2G12A GATA4 PIK3C3 SLC5A7 PRSS23 RAPGEFL1 GPR37 EMP2 ABCA8 UGT2B10 WARS2 GTPBP8 ZNF552 SETD6 MAD2L1BP METTL22 TOPBP1 CCL16
ANKH CYB5A PKIA RLN2 APOC1 EPHA4 AFG2B PEG3 DCAF13 EXT1 NIF3L1 THEM6 RRH UBXN8 IFT52 PRKCQ ATP2A1 NKRF KIT CCKBR MBD5

Decreased expression (69):
KRT14, UQCR10, ARID4B, ACOT9, LRP10, MT2A, HMG20B, TLCD3A, CYCS, C2CD5, MSN, AKT1, TRAPPC3, TUBA4A, CANT1, PFN1, RPS6KA1, ETFB, CARMIL1, CD81, ELAC2, STXBP2, XPO7, PLOD3, CD320,
ABCF3, ILK, MAD1L1, BSG, EXOSC4, TIMM44, MAP7D1, PSMD2, PLEKHM2, PACSIN2, MT1X, MED15, NECTIN2, INPPL1, ATF5, POLD4, LOC112694756, SETD1B, DNM2, HS2ST1, MRPS15, ABCA7, PNPLA6, HSPA1A, MVP,
NADK, FAM222B, ATP5F1B, NISCH, MGAT4B, REEP5, PRR13, INTS3, AARS1, TNFSF9, DAPK3, F2RL1, MCOLN1, TAC4, PLCB3, TMEM134, CRTAP, MRPS2, PITPNM1

Gene list: CRCGN017_MCF10A.WT.HP_24H:M09
chlordane 11.09 um perturbation at 24 h in MCF10A.WT.HP (Carcinogenome)
